Nadide
Homo sapiens, Enrichr library LINCS L1000 Chem Pert Consensus Sigs

Set type: genes differentially expressed after treatment with a drug or compound
Resource: https://maayanlab.cloud/sigcom-lincs/#/Download

Up-regulated or higher (241):
FCGRT, GRWD1, GATM, LMO2, FASTKD5, PARP2, GAP43, SERPINB9, EIF5, FN3KRP, CA2, LRRC17, CTSV, CDK6, ZW10, CCDC47, TNFRSF10B, FBN2, SPRY1, NFKB2, LGR5, PSIP1, ATP2B4, GALNT2, DNAJA3,
PTPRE, STC2, NR3C1, PPP2CB, SPON1, MRPS28, RNASET2, CD99, FXYD6, F2RL1, IGFBP2, TBL1X, TEX2, MTUS1, NDUFC1, IGFBP5, CASK, ENOPH1, SUPT16H, NAA15, SGCB, SFRP4, SLC1A3, GOLM1, IL1RAP,
CST3, LRRN3, SQLE, BTBD3, GREB1, GCNT1, LGALS8, KLK11, PRPF19, TARP, CEBPA, IARS2, REXO2, PPIF, MS4A3, SNX5, TMEM230, PLPP1, CDH2, KLK5, SUPV3L1, FTH1, COL5A2, KLF4, PCP4,
PNMA8A, S100A10, APLP2, INAVA, ACAT2, MMP2, HPGD, TIMP2, C3, PEG3, RGS2, NRCAM, CTSH, APPBP2, AFG3L2, CTSA, SNTB1, IL32, BCAT1, LRIG1, ELK3, BCL6, CHRNA1, S100A6, CTSB,
FADS1, PCOLCE, ITM2C, GAS7, GINS1, PRKCA, SORL1, HELLS, ACAD8, RNASE2, UGT2B28, LAPTM4B, AGT, ARFGEF1, MYRF, SOX9, EHBP1, WIPF2, RBPJ, FNBP1, BMP2, UCHL1, MICU1, TRAPPC3, NLRP2,
JAM3, TTC27, IFI6, HNRNPH3, NXF3, BECN1, EIF5A, RAB40B, CHMP2A, AHNAK, HOMER3, CA12, PCNA, KLK10, GLYR1, ITGB2, OAS3, FOLR1, RXRA, STUB1, CLDND1, NTS, ESF1, NSMAF, NUP85,
DFFA, ASRGL1, FAM3C, APBB2, RBBP8, NNMT, DENND5A, KLK8, MSLN, CXCL10, IDH3B, TFRC, MEOX2, KDM6A, ATRN, NCAPD3, ABCB6, TNFRSF21, STAT1, ARHGAP29, ENPP2, IQGAP2, PRUNE1, HIPK3, ARHGEF40,
NUSAP1, SCD5, MED13L, VCL, TPP1, STAT5B, SPTSSA, HAL, VCAN, IL6R, DLK1, NSG1, MYO10, ATP2A2, GNAS, MEIS1, DIAPH1, RDH11, SLPI, GLIPR1, PAXIP1, CTSG, CDA, MYH10, NDUFS1,
ASS1, RRP12, RETREG1, PODXL, NANOG, GAL, LAMC1, COL9A3, ADGRA3, MYOF, RRS1, HSDL2, GRIA2, RAB27A, NES, CLU, COL6A1, IRS2, ALOX5AP, MUC16, ANOS1, NR2F6, KLK7, BEX1, CD200,
TYMS, PLAAT3, F13A1, LGALS3BP, PTN, SAMSN1, CADM1, LGALS3, USP48, MRPL16, UBL3, SCGB2A1, TMX4, PAFAH1B1, PRUNE2, OLFML2A

Down-regulated or lower (248):
ABI1, ACBD3, ACKR1, ACOX2, ADH1B, ADIRF, AGTR1, AKR1C1, AKR1C2, ALB, ANO3, AOC3, APOD, AQP1, ATP2A3, ATP5F1C, ATP8B1, B9D1, BAG2, BMI1, BPGM, BTG2, BTG3, C6, C7,
CCL13, CCL19, CCN2, CD52, CD59, CDC20, CDC42SE1, CFB, CFD, CHRDL1, CHST1, CIB1, CLIC2, COL21A1, COL4A3, COL4A5, COL4A6, COMMD3, COMP, CRABP2, CRISP3, CRK, CRKL, CSTA, CXCL1,
CXCL14, CYFIP2, CYP1B1, CYP39A1, DAP, DCLRE1C, DENND1B, DFFB, DHRS7, DIPK1A, DNAJC1, DOCK4, DOP1B, DPEP1, DUSP2, DYNC2LI1, EDNRA, EGR1, EHF, EIF1AY, ETNPPL, EYA1, FABP4, FABP5, FGF13,
FGGY, FRMD4A, FRZB, GDI2, GLI2, GLTP, GMDS, GNG11, GPNMB, GPR65, GREM1, GSE1, GTF2H3, HMG20B, HNMT, HSPA8, ID1, ID3, IFRD2, IL6, IL7, IL7R, INSM1, IQCE, ISG20,
ISG20L2, ISOC1, ITGA8, ITGAE, ITIH5, KAT2B, KIF5B, KLHDC2, KMO, KRT15, KRT19, KRT20, KRT5, KYNU, LMOD1, LTF, MAGEA3, MAGEA6, MAGI2, MAN1A1, MANSC1, MCTS1, MEIS2, METRN, MFSD12,
MMADHC, MMD, MMP12, MN1, MNAT1, MTPAP, MYH11, NAT1, NDNF, NEBL, NELL2, NFATC3, NMRK1, NMU, NPEPL1, NPY1R, NR2F1, NR2F2, NTRK2, ODC1, OLFM1, OLFM4, P2RX5, PAPSS2, PARD3,
PAX5, PCLO, PCSK1N, PDCD10, PDE2A, PDGFC, PDSS1, PERP, PID1, PIP, PIR, PLEKHA5, PLEKHF2, PLN, PLXNB2, PPP1R3C, PPP3CA, PROM1, PRR7, PTER, PTPN13, PTPRN2, PXDC1, R3HDM4, RARRES1,
RASA4, RBM3, RBP4, RCN1, RPA3, RPS4Y1, RPS6KA2, RSL1D1, RTN1, S100A7, S100A8, S100A9, SELENBP1, SERPINA3, SH3BGRL3, SH3GLB1, SIX2, SKAP2, SLC1A1, SLC38A6, SLC3A1, SLC5A6, SMARCA2, SMTN, SNRPD3,
SORBS1, SORBS2, SOWAHC, SPAG6, SSPN, STXBP2, SVIL, SYT1, TAOK1, TCEAL9, TCF21, TFF1, TFPI2, TGFBR3, TIGAR, TLE5, TM4SF1, TMEM45A, TMEM47, TMPRSS2, TMT1A, TNFRSF11B, TNFRSF14, TOMM34, TOX3,
TPBG, TPK1, TPSAB1, TRAF5, TRIB2, TRIM36, TRIOBP, TRPS1, TUBB2A, TUBB2B, TXNDC9, UAP1, UFD1, WAC, WFDC1, WNT5A, XPNPEP1, YME1L1, YPEL5, ZMAT3, ZNF160, ZNF32, ZNF91
